Gene set: CPC003 PC3 24H-jtc 801-10.0
Species: Homo sapiens
Database: Enrichr library LINCS L1000 Chem Pert
Set type: genes differentially expressed after treatment with a drug or compound
Resource: https://clue.io/

Up-regulated or higher (99):
JPT2, UNC93B1, LOXL2, CCDC59, WASHC3, CMAS, EDA2R, REEP4, SOX11, EDA, GPR107, GABRB3, LMO4, ADRA2A, AKIRIN2-AS1, DTNA, ATP11A, FOXC2, TLL2, EDEM3, C11orf71, KCNMA1, MSX1, RPA1, LONP2,
CACNG4, PKP3, PRCP, ARHGAP28, ARHGEF3, LDB3, TAX1BP1, NBR1, NCR3, WNT7A, ANGPT2, NQO2, NPEPL1, IKZF1, RFX1, RGS5, PNP, AK2, KHDRBS3, TBC1D1, ARID5B, APMAP, TNFAIP8, WSB1, SLC29A1,
CCKAR, PLPBP, RAB2A, MAP2K2, PLCE1, HLF, ARID1A, RIMS2, NEUROG3, PPP1R14B, ATXN10, ZNF329, RREB1, ANP32A, PHKB, LAP3, NPTN, MEIS3P1, PAX4, CCL25, WSB2, RNASEH2A, ADCYAP1, PKLR, CRBN,
HAVCR1, PLXNA1, LIMCH1, APOE, INTS9, TAF1A, RAD50, CCND2, TRAPPC3, MARCKS, UBE2C, MTMR7, PLSCR2, ARHGAP19, CACNG5, PLXDC1, UBAP2L, RTN3, HNF4G, TAF4, POLR2B, ADH5, PTK2B, CASP1

Down-regulated or lower (99):
- ADO (2-aminoethanethiol dioxygenase)
- PSME2 (proteasome activator subunit 2)
- CD55 (CD55 molecule (Cromer blood group))
- CRK (CRK proto-oncogene, adaptor protein)
- SLC2A6 (solute carrier family 2 member 6)
- BABAM2 (BRISC and BRCA1 A complex member 2)
- PRKACA (protein kinase cAMP-activated catalytic subunit alpha)
- CADM4 (cell adhesion molecule 4)
- UBE3B (ubiquitin protein ligase E3B)
- CHST3 (carbohydrate sulfotransferase 3)
- H3C11 (H3 clustered histone 11)
- CDK2 (cyclin dependent kinase 2)
- CSPG4 (chondroitin sulfate proteoglycan 4)
- H2BC8 (H2B clustered histone 8)
- ATXN7L1 (ataxin 7 like 1)
- COL4A6 (collagen type IV alpha 6 chain)
- CD84 (CD84 molecule)
- OXCT1 (3-oxoacid CoA-transferase 1)
- ADAM3A (ADAM metallopeptidase domain 3A (pseudogene))
- E2F4 (E2F transcription factor 4)
- CPNE6 (copine 6)
- CNOT4 (CCR4-NOT transcription complex subunit 4)
- ATG2B (autophagy related 2B)
- APOC4 (apolipoprotein C4)
- GMIP (GEM interacting protein)
- DEGS1 (delta 4-desaturase, sphingolipid 1)
- DAXX (death domain associated protein)
- FGFR2 (fibroblast growth factor receptor 2)
- C2CD2 (C2 calcium dependent domain containing 2)
- ALAD (aminolevulinate dehydratase)
- DNAJC9 (DnaJ heat shock protein family (Hsp40) member C9)
- BAD (BCL2 associated agonist of cell death)
- TRIM2 (tripartite motif containing 2)
- RPL39L (ribosomal protein L39 like)
- BCAT1 (branched chain amino acid transaminase 1)
- EVA1B (eva-1 homolog B)
- CAPNS1 (calpain small subunit 1)
- DHRS2 (dehydrogenase/reductase 2)
- HS6ST1 (heparan sulfate 6-O-sulfotransferase 1)
- FXYD7 (FXYD domain containing ion transport regulator 7)
- APRT (adenine phosphoribosyltransferase)
- TIMM17B (translocase of inner mitochondrial membrane 17B)
- SUPT20H (SPT20 homolog, SAGA complex component)
- CSNK2A1 (casein kinase 2 alpha 1)
- ATP7A (ATPase copper transporting alpha)
- EFNA4 (ephrin A4)
- CES3 (carboxylesterase 3)
- HROB (homologous recombination factor with OB-fold)
- SACK1E (scaffolding CK1 anchoring protein E)
- CAPRIN2 (caprin family member 2)
- COL5A1 (collagen type V alpha 1 chain)
- CAPRIN1 (cell cycle associated protein 1)
- ADAMTS9 (ADAM metallopeptidase with thrombospondin type 1 motif 9)
- MYL9 (myosin light chain 9)
- METRN (meteorin, glial cell differentiation regulator)
- AURKA (aurora kinase A)
- NUP133 (nucleoporin 133)
- ACSBG1 (acyl-CoA synthetase bubblegum family member 1)
- ATP6V1D (ATPase H+ transporting V1 subunit D)
- ELF4 (E74 like ETS transcription factor 4)
- AP1M2 (adaptor related protein complex 1 subunit mu 2)
- GFI1B (growth factor independent 1B transcriptional repressor)
- LSR (lipolysis stimulated lipoprotein receptor)
- EED (embryonic ectoderm development)
- ASB1 (ankyrin repeat and SOCS box containing 1)
- NPRL2 (NPR2 like, GATOR1 complex subunit)
- GPR161 (G protein-coupled receptor 161)
- STAT5B (signal transducer and activator of transcription 5B)
- CCZ1 (CCZ1 vacuolar protein trafficking and biogenesis associated)
- CLSTN1 (calsyntenin 1)
- LINC01565 (long independently transcribed non-coding RNA 1565)
- ASGR2 (asialoglycoprotein receptor 2)
- CALR (calreticulin)
- AMH (anti-Mullerian hormone)
- CAPN3 (calpain 3)
- ARHGAP25 (Rho GTPase activating protein 25)
- ADAM5 (ADAM metallopeptidase domain 5 (pseudogene))
- CD47 (CD47 molecule)
- HLA-DMA (major histocompatibility complex, class II, DM alpha)
- HPCAL4 (hippocalcin like 4)
- ASS1 (argininosuccinate synthase 1)
- HDGFL3 (HDGF like 3)
- CD86 (CD86 molecule)
- PTK2 (protein tyrosine kinase 2)
- CDC14B (cell division cycle 14B)
- NIBAN1 (niban apoptosis regulator 1)
- TRIB1 (tribbles pseudokinase 1)
- RAB27A (RAB27A, member RAS oncogene family)
- DUSP3 (dual specificity phosphatase 3)
- LYRM1 (LYR motif containing 1)
- ATP5MG (ATP synthase membrane subunit g)
- AKR1C1 (aldo-keto reductase family 1 member C1)
- ACTB (actin beta)
- ZSCAN18 (zinc finger and SCAN domain containing 18)
- BRCA2 (BRCA2 DNA repair associated)
- LBR (lamin B receptor)
- CD7 (CD7 molecule)
- CCT8L2 (chaperonin containing TCP1 subunit 8 like 2)
- CENPA (centromere protein A)
